Organism: Homo sapiens
Source: Enrichr library RNAseq Automatic GEO Signatures Human
Set type: genes differentially expressed between conditions of a GEO RNA-seq study

Up-regulated or higher (250):
TRIM8, ZNF785, TSPOAP1, PLEKHA1, CLIC1, LARP4B, LRRC8A, EMC10, SF3B5, FNDC4, MTG1, C1QL1, VCL, CCNC, MDGA1, P4HA1, RPS10, DAPK2, DOP1A, ARID1B, ZNF395, FAM171A1, ARHGAP18, EHD2, YIPF3,
IRAK1BP1, MOK, HLA-E, STAG2, SH3BP1, TIAM2, SIX1, GPAA1, JUP, C6orf62, DDAH2, MXRA8, SERTAD4, TCF7L2, PCDHGA2, UTRN, PIM1, ZIC4, SERAC1, RXRB, PLAGL1, PCDHGB5, DPP4, COL13A1, AC027682.1,
MMP24OS, PPP1R11, RAB30, CD109, HLA-A, CILK1, SERINC2, CDC50A, CORO2B, RNF208, SYT12, ABHD14B, NELFE, SMAP1, PSMB1, CUL7, TNFRSF10A, SNX14, RARS2, FAM20C, LPAR1, CCDC57, MYLK, ZFAND3, ZNF292,
SLC35B2, WHR1, MBOAT7, CAV2, PGM3, CMTR1, EFEMP1, POPDC3, GTPBP2, CARD10, CMKLR1, KCNK6, STK38, ANXA11, TERT, PCED1A, TRIM27, EZR, RNF5, ZRANB1, DPP7, SUSD5, DAAM2, USP11, CABLES1,
KLC4, RAB17, HEBP2, FGD6, AGPAT4, MCRIP1, SREBF1, TUBGCP2, CMIP, CTSF, NMT2, CBS, DOP1B, POGLUT3, MARVELD1, TMEM14C, FAM167A, CAVIN2, NHERF2, ZBTB12, WDR11, CTF1, PLAU, CSGALNACT2, MCU,
FBH1, KLF6, CUTA, ZSCAN12, PRR16, TSLP, ZNF485, PLPPR2, RBM24, TSPAN14, ILRUN, SNUPN, PPARD, GLMP, FCGRT, TMEM181, HSPA1A, PTGR1, CNPY3, KIF7, PLIN2, VKORC1, LATS1, SEMA4G, SYNJ2,
ARL5B, FLOT1, NFKB2, ERCC6, TULP4, ZNF318, GINM1, SERPINB6, PTK7, PPP2R5D, KLHDC3, ACTRT3, PRRC2A, SCAND3, FNDC10, ATF6B, VPS52, SNX3, PTGIS, SUFU, LAMA5, OSTM1, LEMD2, CCHCR1, BOC,
TLE2, PC, TRAM1L1, ZKSCAN8, BAG6, HBS1L, UBTD1, RIPK1, AGPAT1, LRIG1, HSP90AB2P, KANK2, TP73, ECE1, RGS4, PXMP4, IBTK, HFE, TUBA1A, ABCC3, ABRACL, LXN, SLC29A1, DIP2C, AFDN,
CKB, RWDD1, PPFIA4, PLA2R1, FOXO3, NCOA4, SKIC2, EHBP1L1, POFUT4, C2orf68, TOMM6, FHL1, ZYG11A, FOXP4, FBXO9, VARS2, BRPF3, MOXD1, FOXL2, FLYWCH1, GTF2H4, UBR2, RNF207, ARMCX2, PLAT,
BNIP3, FYN, ECI2, LHX1, YIF1B, TMEM63B, ZNF311, CD164, MAPK13, RNF217, IVNS1ABP, MMUT, SEC63, TXLNA, IER3, XPNPEP1, NUDT3, RNF152, ANKS1A, DHX16, YPEL3, MRC2, ZNF30, TRAM2, SLC39A7

Down-regulated or lower (250):
RP11-757O6.6, ATP8A2, CALB2, TSPAN12, PIK3AP1, ANKRD20A11P, FLVCR1, PBX3, FAM124A, BX004987.1, MSMO1, KICS2, MGAM2, ONECUT2, FRY, MAB21L3, EDA2R, STPG1, ZNF23, CYP3A5, SNX18P12, NRK, LSM5, CACHD1, FABP4,
CHST4, CD163L1, SORD, SCN1A, TNIK, TTLL6, HLA-DPA1, ITGBL1, CCDC198, GRIA4, ZNF273, WASF3, GALNT13, HEPH, NRIP3, SLAIN1, MDM2, SRGAP3, PDGFRL, ZNF480, RP11-309L24.6, PHACTR1, GDAP1, AC009237.17, GALNT14,
SNAP25, OXGR1, CDS1, GALNT18, CPEB1, DNER, HLA-DRB3, GNRHR2, GNPTAB, KITLG, ANKRD18B, CPNE8, ADCY2, SCN4B, STON2, H4C15, HLA-DMB, SLC44A5, BEST3, KIF5C, DGKG, PYHIN1, CRACD, PYROXD1, SESN2,
OAS1, RP11-241F15.1, AC009238.7, PDK3, ANKRD31, DGKI, GLI3, RP11-241F15.7, PLPPR4, NEO1, CHCHD3, RAD51L3-RFFL, CMBL, IGFL3, TDRD7, UGT8, STS, FDFT1, MGAT4A, FRMPD3, PDE4D, JCAD, GREB1, TBC1D30, GAREM1,
MAT1A, NLRP11, ABCB1, BP-21264C1.1, LYPD8, BLNK, RNASE1, CACNA1E, MTUS1, OSBPL3, SNX18P3, ADGRV1, SLC6A17, ADGRL2, TLR3, INPP4B, DNAJC2, IGSF9B, KANK1, XG, LRATD1, HSPH1, LINGO2, TMEM38B, IL1RN,
TNC, PGRMC1, LYPD6, DYRK3, LGALSL, SUGCT, PNPO, DNAJC22, ATP1A3, DAB1, SYNJ1, NXPH2, CC2D2A, UFM1, HRNR, ZNF714, APOBEC3C, BICDL1, DIS3L, MOB3B, SNX18P13, ICOSLG, STX3, RP11-529A4.4, EIF2AK2,
POTEC, TFPI2, ANKRD20A9P, SPRING1, PCDHB12, HS6ST3, COL4A6, JAKMIP2, TMEM192, SEMA3E, FPGT, XPC, APH1B, DGLUCY, AC104534.3, RP11-241F15.10, SNX18P26, RAB39B, HLA-DRB5, NXPH1, EFR3B, STK32B, TMEM74, HBE1, FDXR,
FAM169A, FBXO22, JPH1, HLA-DRB6, MAPK4, GRB14, PTX3, GLDC, CARNMT1, CSMD3, AKR1C1, ZNF648, GGH, KCNJ8, KCNV1, ST6GALNAC3, H1-2, PCDHB2, BTG2, PCDHB5, WFDC11, RIMS2, SNAI2, AEN, AQP9,
ELMOD1, LHX6, SPR, DHRS2, ESRP1, TRIM5, CHMP4C, ANKRD20A5P, EEPD1, SESN3, CAMK2N2, HSPA4L, SCG5, CYB5A, ATP6V0D2, TLN2, AFP, DBF4, CCDC181, MFAP3L, KCNH5, STRIP2, PAPPA2, ASTN2, FLG,
CRABP2, FZD3, MGAT5B, HMMR, SULT1C2, TMOD2, MYBPC1, MPHOSPH6, TRABD2A, SLC1A3, TNFRSF10B, ZIC5, PPP4R4, CA13, SELL, TIGAR, RXYLT1, PRKAR2B, PCDHB7, FREM2, HLA-DRB1, THSD7B, BRINP3, CD48, RFPL4AL1

Gene list: Characterization Genomic Landscape Rpe GSE163315 1
Study: GSE163315
